Organism: Homo sapiens
Source: Harmonizome dataset Tahoe Therapeutics Tahoe 100M Perturbation Atlas
Set type: drug perturbation
Association: gene-drug perturbation associations by differential expression of gene following drug perturbation
Measurement: gene expression by RNA-seq

Increased expression (100):
- PDE10A (phosphodiesterase 10A)
- SNAP25 (synaptosome associated protein 25)
- MCL1 (MCL1 apoptosis regulator, BCL2 family member)
- STC1 (stanniocalcin 1)
- SMOC1 (SPARC related modular calcium binding 1)
- GPC6 (glypican 6)
- NR3C1 (nuclear receptor subfamily 3 group C member 1)
- INHBA (inhibin subunit beta A)
- ACTG1 (actin gamma 1)
- SGIP1 (SH3GL interacting endocytic adaptor 1)
- ADARB2 (adenosine deaminase RNA specific B2 (inactive))
- FNDC3A (fibronectin type III domain containing 3A)
- MYCBP2 (MYC binding protein 2)
- MYH9 (myosin heavy chain 9)
- PSME4 (proteasome activator subunit 4)
- RORA (RAR related orphan receptor A)
- HSP90B1 (heat shock protein 90 beta family member 1)
- PELI2 (pellino E3 ubiquitin protein ligase family member 2)
- HOMER1 (homer scaffold protein 1)
- NBEA (neurobeachin)
- GBE1 (1,4-alpha-glucan branching enzyme 1)
- LCOR (ligand dependent nuclear receptor corepressor)
- NRG1 (neuregulin 1)
- DOCK5 (dedicator of cytokinesis 5)
- CPE (carboxypeptidase E)
- TENT5A (terminal nucleotidyltransferase 5A)
- EFNA5 (ephrin A5)
- ST18 (ST18 C2H2C-type zinc finger transcription factor)
- HIVEP2 (HIVEP zinc finger 2)
- CNKSR3 (CNKSR family member 3)
- VGF (VGF nerve growth factor inducible)
- CAMK1D (calcium/calmodulin dependent protein kinase ID)
- ZSWIM6 (zinc finger SWIM-type containing 6)
- DGKD (diacylglycerol kinase delta)
- ASPH (aspartate beta-hydroxylase)
- ZFHX3 (zinc finger homeobox 3)
- GRB10 (growth factor receptor bound protein 10)
- ASH1L (ASH1 like histone lysine methyltransferase)
- ENO1 (enolase 1)
- AGAP1 (ArfGAP with GTPase domain, ankyrin repeat and PH domain 1)
- P4HB (prolyl 4-hydroxylase subunit beta)
- SVIL (supervillin)
- ARFGEF3 (ARFGEF family member 3)
- PCSK1 (proprotein convertase subtilisin/kexin type 1)
- SETX (senataxin)
- SCG2 (secretogranin II)
- CHGB (chromogranin B)
- ANKH (ANKH inorganic pyrophosphate transport regulator)
- FOS (Fos proto-oncogene, AP-1 transcription factor subunit)
- NEDD4L (NEDD4 like E3 ubiquitin protein ligase)
- RPH3AL (rabphilin 3A like (without C2 domains))
- KIF26B (kinesin family member 26B)
- AUTS2 (activator of transcription and developmental regulator AUTS2)
- RERE (arginine-glutamic acid dipeptide repeats)
- PITPNC1 (phosphatidylinositol transfer protein cytoplasmic 1)
- ERRFI1 (ERBB receptor feedback inhibitor 1)
- TANC2 (tetratricopeptide repeat, ankyrin repeat and coiled-coil containing 2)
- ELL2 (elongation factor for RNA polymerase II 2)
- DENND4A (DENN domain containing 4A)
- GMDS (GDP-mannose 4,6-dehydratase)
- HUWE1 (HECT, UBA and WWE domain containing E3 ubiquitin protein ligase 1)
- BACE2 (beta-secretase 2)
- MCTP1 (multiple C2 and transmembrane domain containing 1)
- GNG4 (G protein subunit gamma 4)
- FAM13A (family with sequence similarity 13 member A)
- PRKDC (protein kinase, DNA-activated, catalytic subunit)
- EYA2 (EYA transcriptional coactivator and phosphatase 2)
- COL22A1 (collagen type XXII alpha 1 chain)
- SDK1 (sidekick cell adhesion molecule 1)
- PLCB1 (phospholipase C beta 1)
- BIRC6 (baculoviral IAP repeat containing 6)
- ARHGAP26 (Rho GTPase activating protein 26)
- TOP1 (DNA topoisomerase I)
- XRCC5 (X-ray repair cross complementing 5)
- PPP6R3 (protein phosphatase 6 regulatory subunit 3)
- ASIC2 (acid sensing ion channel subunit 2)
- DNAJC3 (DnaJ heat shock protein family (Hsp40) member C3)
- SCFD1 (sec1 family domain containing 1)
- NAV2 (neuron navigator 2)
- BNIP3L (BCL2 interacting protein 3 like)
- BZW1 (basic leucine zipper and W2 domains 1)
- SEC31A (SEC31 homolog A, COPII component)
- NCKAP5 (NCK associated protein 5)
- AGO2 (argonaute RISC catalytic component 2)
- ARIH1 (ariadne RBR E3 ubiquitin protein ligase 1)
- NIPBL (NIPBL cohesin loading factor)
- TYW1 (tRNA-yW synthesizing protein 1 homolog)
- SIK2 (salt inducible kinase 2)
- SPTBN1 (spectrin beta, non-erythrocytic 1)
- RGS7 (regulator of G protein signaling 7)
- STAT3 (signal transducer and activator of transcription 3)
- TRIO (trio Rho guanine nucleotide exchange factor)
- AGO3 (argonaute RISC catalytic component 3)
- ARFGEF1 (ARF guanine nucleotide exchange factor 1)
- NANOS1 (nanos C2HC-type zinc finger 1)
- ANKRD17 (ankyrin repeat domain 17)
- STXBP5 (syntaxin binding protein 5)
- NF1 (neurofibromin 1)
- TSPYL2 (TSPY like 2)
- AP1S3 (adaptor related protein complex 1 subunit sigma 3)

Decreased expression (100):
- PTMA (prothymosin alpha)
- CENPF (centromere protein F)
- RPS3 (ribosomal protein S3)
- TOP2A (DNA topoisomerase II alpha)
- CALCA (calcitonin related polypeptide alpha)
- FTL (ferritin light chain)
- RPS8 (ribosomal protein S8)
- RPS21 (ribosomal protein S21)
- GAPDH (glyceraldehyde-3-phosphate dehydrogenase)
- RPL37A (ribosomal protein L37a)
- RPL26 (ribosomal protein L26)
- TENM1 (teneurin transmembrane protein 1)
- HSP90AA1 (heat shock protein 90 alpha family class A member 1)
- RPL35A (ribosomal protein L35a)
- ADGRL2 (adhesion G protein-coupled receptor L2)
- RPS29 (ribosomal protein S29)
- RPS12 (ribosomal protein S12)
- RPS27A (ribosomal protein S27a)
- RPL38 (ribosomal protein L38)
- RPL12 (ribosomal protein L12)
- TPT1 (tumor protein, translationally-controlled 1)
- RPS27 (ribosomal protein S27)
- RPS6 (ribosomal protein S6)
- RPS25 (ribosomal protein S25)
- RPL37 (ribosomal protein L37)
- GNAS (GNAS complex locus)
- WSB1 (WD repeat and SOCS box containing 1)
- RPLP1 (ribosomal protein lateral stalk subunit P1)
- RPL36 (ribosomal protein L36)
- UQCRB (ubiquinol-cytochrome c reductase binding protein)
- NIPSNAP2 (nipsnap homolog 2)
- STMN1 (stathmin 1)
- RPL11 (ribosomal protein L11)
- RPS23 (ribosomal protein S23)
- TUBB4B (tubulin beta 4B class IVb)
- RPS16 (ribosomal protein S16)
- RPL23 (ribosomal protein L23)
- COX6A1 (cytochrome c oxidase subunit 6A1)
- PSMA7 (proteasome 20S subunit alpha 7)
- RPS17 (ribosomal protein S17)
- RPL30 (ribosomal protein L30)
- ERO1A (endoplasmic reticulum oxidoreductase 1 alpha)
- IFI6 (interferon alpha inducible protein 6)
- NUCKS1 (nuclear casein kinase and cyclin dependent kinase substrate 1)
- RPL34 (ribosomal protein L34)
- COX6C (cytochrome c oxidase subunit 6C)
- S100A9 (S100 calcium binding protein A9)
- SASH1 (SAM and SH3 domain containing 1)
- ATP5F1E (ATP synthase F1 subunit epsilon)
- RPL8 (ribosomal protein L8)
- RPLP2 (ribosomal protein lateral stalk subunit P2)
- UBB (ubiquitin B)
- TUBA1B (tubulin alpha 1b)
- TUBB (tubulin beta class I)
- COX4I1 (cytochrome c oxidase subunit 4I1)
- MT2A (metallothionein 2A)
- PEG10 (paternally expressed 10)
- SMC4 (structural maintenance of chromosomes 4)
- RPL36A (ribosomal protein L36a)
- ISG15 (ISG15 ubiquitin like modifier)
- RPS11 (ribosomal protein S11)
- RPS24 (ribosomal protein S24)
- RPL35 (ribosomal protein L35)
- NUF2 (NUF2 component of NDC80 kinetochore complex)
- RPS14 (ribosomal protein S14)
- ARL6IP1 (ARL6 interacting reticulophagy regulator 1)
- SINHCAF (SIN3-HDAC complex associated factor)
- RPL7A (ribosomal protein L7a)
- YBX1 (Y-box binding protein 1)
- GSTP1 (glutathione S-transferase pi 1)
- MIS18BP1 (MIS18 binding protein 1)
- AGMO (alkylglycerol monooxygenase)
- EIF5B (eukaryotic translation initiation factor 5B)
- TXNIP (thioredoxin interacting protein)
- HMGB2 (high mobility group box 2)
- DNAH5 (dynein axonemal heavy chain 5)
- RPL19 (ribosomal protein L19)
- RAD51B (RAD51 paralog B)
- FOXC1 (forkhead box C1)
- HMGB1 (high mobility group box 1)
- SLC25A5 (solute carrier family 25 member 5)
- YWHAB (tyrosine 3-monooxygenase/tryptophan 5-monooxygenase activation protein beta)
- TXNRD1 (thioredoxin reductase 1)
- KNL1 (kinetochore scaffold 1)
- DNAJC5 (DnaJ heat shock protein family (Hsp40) member C5)
- H1-0 (H1.0 linker histone)
- FAM162A (family with sequence similarity 162 member A)
- CHCHD2 (coiled-coil-helix-coiled-coil-helix domain containing 2)
- NT5C3A (5'-nucleotidase, cytosolic IIIA)
- RPL17-C18orf32 (RPL17-C18orf32 readthrough)
- CDCA2 (cell division cycle associated 2)
- RPL36AL (ribosomal protein L36a like)
- RPS19 (ribosomal protein S19)
- EXOC1 (exocyst complex component 1)
- RPS5 (ribosomal protein S5)
- TPR (translocated promoter region, nuclear basket protein)
- SYT1 (synaptotagmin 1)
- CDH12 (cadherin 12)
- RPL7 (ribosomal protein L7)
- RPLP0 (ribosomal protein lateral stalk subunit P0)

Gene list: Tubulin inhibitor 6_SHP-77
Tubulin inhibitor 6 perturbation in SHP-77 cell line (Tahoe Therapeutics)
